Organism: Homo sapiens
Source: BioGRID ORCS
Library: Avana (CRISPRn, knockout, Cas9)
Format: Pool, negative selection
Genes scored: 17670
Analysis: CERES
Hit criterion: Score.2 (FDR) < 0.05
Study: Meyers RM (2017), PMID 29083409

Hits (2112):
RAN TBC1D3C WEE1 EEF2 RPL23 POLR2L DBR1 PCNA SARS1 KPNB1 SNRNP200 HAUS1 RACK1 CDC45 VPS25 SRSF2 BUB3 DPAGT1 CHAF1B RPL12 PSMD7 LUC7L3 SMU1 GINS2 CDK7
PSMB3 MYC PRELID1 MED11 CDC123 TRAPPC1 LSM2 SNRPD1 PSMA6 RNPC3 RPS20 RPL37 DYNLRB1 RPS11 THAP1 FAU SPC24 KIF11 RUVBL2 COPB1 EXOSC8 RPL32 PSMB5 SS18L2 RFC2
PSMB6 SNRPB PAFAH1B1 PRPF19 AIRIM EIF2S1 PSMD14 SF3A1 PSMA3 POLR2I LRR1 NCBP2 ATP6V1B2 DDX49 NIP7 H3C15 POLR2A BUD31 TSR1 ATP6V0C PSMB4 TBC1D3H WDR18 XAB2 CCT3
RPS9 PRMT1 DHX37 DDX56 POLR3K RPAIN SNRPF ETF1 RPS15A HYOU1 RUVBL1 RPL19 POLR1C POLR3A DDB1 NOL10 TCP1 DTL UTP4 POLR2J EIF4A1 CDC20 CDCA8 SF3B4 RPL27
NARS1 LONP1 RBM22 SRBD1 CDC5L YARS1 DNAJC17 SF1 RPL11 TRMT112 HNRNPK RPL4 CDC16 MAD2L2 TXN RRM1 GEMIN5 RCC1 SNAPC1 POP5 SAE1 WDR82 PELP1 INTS11 SNRPD2
TUBGCP2 UTP15 SNRPE RPS28 RPL14 NEDD1 UTP20 PDRG1 ATP6V1F FARSB POLR3B CDAN1 EIF3G LTO1 RAD9A CPSF4 PPWD1 ALG2 RPL18 RPP21 GPN2 MAK16 VCP DDX55 BRF2
SNAPC2 DONSON CIAO3 RNGTT NOP56 CDC27 RSL24D1 EIF3A XRN2 PUF60 GRPEL1 AURKB GUK1 SAP18 PRC1 CDK1 MED30 TBCB TAMM41 AARS1 PHF5A TOP2A PSMA7 COPG1 SOD1
CHMP2A RPA1 CPSF2 TIMM10 CENPK SNAPC5 RPS6 PLK1 SUPT6H POLE ORC6 CDC23 POLR3H CCT4 ANKLE2 COPA ANAPC11 DYNC1H1 TXNL4A HSPA9 PRPF38B SRSF7 RFC3 ESPL1 PRPF8
SF3A2 POLR2E SF3B5 WDR74 PSMD4 PWP2 RPL10A TOMM22 PSMG4 ELP5 AFG2B PDCD2 YJU2 RPLP0 RPS8 SNRPA1 PFDN2 MARS1 MTREX NCAPG ATP2A2 TUBB RPL18A ACTL6A COG3
PSMA1 INTS3 HEATR1 ANAPC2 EXOSC6 PSMG1 XRCC6 RPS13 GTPBP4 NUP93 RRP12 METTL16 WDR43 DAD1 RPA2 GTF2B SNRNP25 CINP NEDD8 ALG11 WDR75 RPL9 MED8 MDN1 TARS1
CENATAC NUP133 RPL8 GINS1 ZNHIT2 ALDOA CHAF1A CDC7 ZPR1 KANSL3 NOP58 DMAP1 XPO1 KIF18A MIS18A ARMC7 BIRC5 NELFB NUDT21 ELOB SLC39A7 TOMM40 ARL2 RPS3 YARS2
ZMAT2 H2BC11 RPL7A HSPD1 LETM1 MCM5 PMPCB PSMD3 NHLRC2 BUB1B TANGO6 RPS16 FBL MTBP SBDS USP36 NIFK ELL MRPL33 EIF1AD MASTL SAP30BP LYRM4 SRP14 TAF6
RPS29 RPP40 MED17 PAK1IP1 SENP6 RPL3 ACTR2 ATP6V1G1 POLD3 SF3B3 RACGAP1 CSNK2B BUD23 URB1 MTOR NUP205 PSMD6 TRNT1 PMF1 TRIAP1 NCBP1 CHMP6 VMA22 DDX10 PPP1R2
NUS1 SSU72 RPL7 DHDDS RPLP2 EIF3CL SF3B1 SOD2 THOC7 EIF3M WBP11 BRIX1 ILF3 RRM2 POLR2D RPL27A COPS6 UBTF GPN3 RAD21 MARS2 WDR77 DCTN5 U2AF2 EIF5
IMP3 SPC25 FCF1 SMC2 SLU7 RBM25 NAT10 POLR2B SYS1 MRPS21 CWC22 TAF8 KARS1 SNW1 GTF2E1 HNRNPU PCBP2 CUL1 SMG1 MMS22L CHERP MRPL21 UBL5 GARS1 EIF3I
DHX33 SFPQ ESF1 NACA HNRNPH1 TICRR CIAO1 PPP1R8 RABGGTA NOC3L NDE1 FEN1 TNPO3 POLR2C BYSL PSMA5 DDX41 RPS19 DHX8 MED1 RBM8A UBA2 CTCF HAUS5 VARS1
EIF3E CKAP5 POLR1A PRPF31 PPP1R12A LSM8 SRSF3 NSF CHEK1 ZBTB11 GTF3A IK RFT1 PPP2R1A RAE1 WARS1 SHQ1 SPOUT1 EIF4A3 ISCU PSMA2 PRMT5 GPN1 RPL5 FOXD4
TRAPPC3 SEC61A1 NUP43 INTS9 NOP10 NCAPD3 CSTF1 RPL24 PRPF4 DYNC1I2 ELP1 VHL NFS1 CENPW TMED7 SNU13 TIMELESS CDIPT PRPF6 CNOT3 UBE2M SASS6 UBR4 PAM16 WDR55
RPL35 CHMP5 RABGGTB CCNH PDCD11 RBM17 RPS15 SBNO1 NOP2 NMD3 RPS25 NOC4L HSPA5 CRCP SEC13 CDC42 FIP1L1 PTPMT1 CAPZB SART3 ATP6V1A ROMO1 HARS1 CARS1 DDX42
CFAP298 IARS2 NUF2 HIRA DHPS RMP64 RPL13 NOL9 WDR5 IPO9 CLTC RPL36 ECD GEMIN4 PAXBP1 IMP4 RBM48 DNM1L ANAPC4 BRF1 CDK9 TPR SF3A3 KRI1 COPS5
MCM7 CDC37 KTI12 EIF3B CPSF3 PRIM1 PKM PSMC3 ATP6V0B RIOK2 PSMD13 CENPN INTS6 OIP5 MLST8 COPB2 NRDE2 AURKA KRR1 PABPC1 ZNF830 HDAC3 SRSF11 TBL3 CDC40
MRPL57 RPS27A PSMA4 TRRAP TRAPPC4 PFDN6 WDR1 GNL2 SUPV3L1 NAA15 MCM4 NUP85 KCMF1 SDE2 ARCN1 PRPF38A ALG1 MMS19 CHMP4B RFC5 DDX54 SNRNP27 NOP16 SNAPC3 PHB2
RPL23A CHORDC1 WDR12 POLD1 ATP1A1 RPP30 CCDC86 NOL6 ELP6 CNIH4 GTF2A2 TOMM20 SYF2 KIF23 POLE2 MRPL10 YKT6 TONSL PSMC2 HYPK EXOSC10 GTF2A1 ISY1 TTI2 USP5
QARS1 MRTO4 LRPPRC YRDC RPL31 PCF11 DCLRE1B RCL1 EBNA1BP2 RPAP1 DNAJA3 OSGEP EIF3H RSL1D1 HNRNPC INTS5 BMS1 NUP62 RPP25L U2AF1 POLR2G THOC3 GPS1 RPS14 CCNA2
CLNS1A MED9 RBM14 MRPL43 POP7 SRFBP1 UBE2N NDUFAB1 TUT1 NBAS OSTC SLC7A6OS ZMAT5 SMG6 MED18 EFTUD2 PMPCA ALG14 CMPK1 MTPAP TINF2 DNAJC11 NRF1 TIMM13 PCBP1
CDC6 PES1 MRPS23 DNAJC9 TAF7 RRS1 BRD4 SCFD1 CRKL LSM7 RPL37A MPHOSPH10 CTU2 CRNKL1 EXOSC2 CDC73 THOC1 GGPS1 MCMBP URM1 PWP1 TUBG1 RPL17 VPS13D AKIRIN2
SRP54 C1QBP ILF2 CCT2 SNRPG SNRPC NVL MRGBP KIN PSMD1 CDT1 MRPL4 SMN2 ERCC2 TAF1C STRAP PPP2CA AQP7 PLK4 KDM2A TBCC SYMPK PRPF3 TPX2 KAT8
MRPL15 LSM3 EXOSC1 MNAT1 SMC4 RPS5 RPL38 PPAN PSMG3 SNRNP35 TARS2 NOP14 MSTO1 MRPL53 U2SURP BANF1 EIF2B3 RPN1 METTL1 ACTR1A RNPS1 FERMT2 CLP1 DPH3 GINS3
PSMD2 INTS4 DDX24 MED26 GTF2F2 TAF5 UFD1 TMA16 NDC80 SRPRA NAPA CSE1L RBBP5 RPL15 CYCS USPL1 NCAPG2 RBMXL1 RPA3 ACTR6 COPZ1 PPA1 IARS1 INTS7 EXOSC7
UPF1 NSMCE1 PFDN1 MED6 NSMCE3 TTC4 LSM4 SF3B2 RIOK1 DHX15 RBM39 RPN2 PTCD3 SRP72 TOP3A NAA50 MRPS6 MRPL38 CCAR1 IPO7 ARIH1 EXOSC3 ELAC2 TERF2 SUPT5H
YJU2B GEMIN6 ATP5F1B EARS2 PSMC5 UTP3 EIF5A SPCS3 NAF1 CPSF1 ATP5F1D CENPA EXOSC5 FNTB GSPT1 RPS2 TSG101 NRBP1 POLR2K MCM2 NOP53 RAD51D MIS18BP1 RPS12 DUT
POP1 NHP2 AHCTF1 RPL6 SLC35B2 DDX23 PKMYT1 CACTIN CCDC59 CHD4 UBR5 PPIL4 RBM28 VPS41 GRWD1 NUP88 SART1 ATP5ME MRPL14 EIF2B2 SPCS2 ANAPC13 DOLK CIAO2B POLR2H
SMC3 ERH RBBP8 NUBP2 HAUS6 MFAP1 TLN1 CHCHD4 GNB1L HSPE1 HSD17B12 TUBGCP5 RTCB PSMD11 UFM1 ACIN1 SRSF1 STX18 TRAIP SNRNP40 MRPL16 PRPF40A CCT5 SEH1L CHCHD1
RPLP1 MAT2A FMC1-LUC7L2 RPS17 POLD2 GET3 HMGCS1 TOE1 VIRMA EIF3D ZNG1B UTP18 GRB2 RPS24 XRCC3 GINS4 CDCA5 GET1 CMTR1 TOPBP1 C19orf53 PPP4C NELFA MRPS22 RPL36AL
NDUFB6 SSRP1 DDX21 MED22 ZNHIT3 MEPCE BUD13 EEF1A1 HNRNPM NLE1 BCL2L1 TUBGCP3 RPS18 ANAPC15 PDAP1 MRPS12 DOHH RRP1 EMC3 EP400 PPP1R7 PTK2 TPI1 PHB1 PPP1CB
H2BC13 TARDBP TUBGCP4 NDOR1 TTI1 ST20-MTHFS HARS2 TTC27 GPX4 TRAPPC8 DNAAF10 MIS12 EPRS1 UBA3 POLR1F GMNN VPS51 CSTF3 RPL26 YEATS4 MRPL34 CNOT1 MRPS24 INCENP SMG5
PSMB2 GEMIN7 PSMC6 ECT2 PABPN1 WDHD1 EIF6 TSEN54 GCN1 COPS3 AK6 KANSL2 COPS8 ZFC3H1 COPS4 XRCC2 AHCY UBE2D3 ABCE1 SRSF10 GNL3 DR1 ITGAV CHMP3 RBAK-RBAKDN
RPL34 URI1 KAT5 POTEG RPS3A RPP14 NUDC VPS54 UBE2I TBCA SRRT NPAT DNAJC8 PNKP ARPC2 COPE SACM1L AFG2A NOLC1 CTNNBL1 NUP107 SON KRABD5 INTS8 JAZF1
NPLOC4 USP7 MED19 CIAPIN1 AQR INTS1 THOC5 PNN CFAP20 IPO11 RCC1L DARS1 METAP1 STIL FARSA HAUS8 SRRM1 RBBP4 SUGP1 RANGAP1 HINFP COX5A FBXO5 PPP1R10 MDM2
RPS23 ACTR8 WDR24 POLR1E XRCC5 EED RAD51 TIMM44 GAPDH PSMB1 TELO2 RRN3 DSN1 RIC1 NPM1 PGS1 BCLAF1 DDX47 ZBTB35 RPF1 SUPT16H H2AX ANKRD20A2P SRP19 SRCAP
CPSF6 MRPS14 RPS7 NBPF3 RBBP6 ELP3 METTL17 YY1 COG2 IPO13 TMED2 POLR3F NUCLEOLIN MRPL27 EXOSC4 PYM1 ESS2 PELO PGAM1 PIK3C3 FARS2 LSG1 DDX59 SRSF6 PPP6C
ATR TXNL4B LARS1 NOTCH2NLA EIF4G1 GTF2H4 AFG3L2 NOM1 EEF1B2 PLRG1 REXO2 PHAX EIF4G2 ZNF593 ICE2 ZNF816-ZNF321P TEDC1 SNRPB2 MIPEP EIF4B NXF1 BRCA2 RBM19 NCKAP1 NCAPH2
MRPS11 FXN PPA2 URB2 DIMT1 ACTB PPP1R11 UQCRH TIMM29 NFYC TRAPPC11 PCID2 H2AZ1 DDOST CYC1 PSMG2 DDX6 PDCL SLC25A26 POLRMT MRPL39 SURF6 UPF2 RNMT GTF2E2
H2AC12 PYROXD1 PNPT1 NOB1 GTF3C6 ARPC3 AAMP WDR7 THAP11 FDXR MRPL18 TMEM258 MRPL55 UQCRFS1 NDUFB7 PTPA ZC3H8 FAM86B1 MCM3 DICER1 METTL3 SLC25A3 NUDT4 EIF3F MED24
PAF1 POLR1B TSPYL5 DDX51 FBXL18 MRPL49 EWSR1 NOL8 PTPN23 DTYMK DCTN3 DCTN6 SNUPN POLA2 OTOP1 MRPL20 COX17 TPT1 WDR3 MED4 DCTN2 HAUS4 CENPT RNF4 SUMO2
DIS3 PPIA E4F1 GAK NDUFA6 AARS2 SRRM2 RPL7L1 LTV1 MOCS3 MICOS10 ANAPC1 WNK1 EEF1G EEF2KMT MRPL32 PRORP RGPD6 RARS2 UNC50 COX7C CDK11A SRPRB CWF19L2 GFER
POLR3C BORA SIN3A SETD1A PSTK PLA2G10 MAP2K7 MYBBP1A DDX11 NSA2 NOL12 CEP43 ARPC4 BCAR1 EIF4E ZBTB17 KRTAP4-2 NUTF2 PPIL1 SARS2 MRPS27 PSMC1 MRPS9 RHOQ PSMB7
MRM2 CCND1 TEX10 EXT1 MCM3AP CTDP1 BUB1 RPAP2 NAA25 NUP98 HSP90B1 HUS1 TIPIN BARD1 C19orf25 NPIPA1 KDM8 OR4F4 HAMP POLR1H MCM6 RRP15 ATRIP VPS33A RUMY2
PPIE RHOA KLC2 FANCM NUBP1 GRSF1 SMARCB1 PPP1R15B RICTOR SEPSECS SKP1 NDUFS5 SERBP1 H2AC20 STX5 METAP2 TAF10 YAP1 FAM25G NFYB MRPL9 NOL7 BANP GBF1 SNIP1
NMT1 NUP54 RAC1 RPE HSPA14 FNBP4 SPATA31A6 VPS18 CHMP7 DDX18 UFL1 WDR25 NDUFA11 CCT6A HMGN2 NOPCHAP1 MED21 RPL41 SNAPC4 LAMTOR3 SRP9 ADSL ATP6V1H NUP153 ICE1
ATP5F1C ACTR10 ATP6V1E1 FDPS MED25 LCE1C MED29 ARMC5 SMNDC1 TRAPPC5 IFITM2 UBA52 LAMTOR2 GMPPB PFN1 MRPL3 MRPS5 BOP1 SNRNP70 REV3L CUL2 EIF1 ANAPC5 PARN RGP1
FANCG MED28 SNRPD3 METTL14 TSEN2 ATP5F1E SEM1 TSFM HJURP RMI1 TTK YBX1 MED10 ANKRD49 EIF2B5 CD2BP2 EFL1 GLE1 RPTOR PPRC1 USE1 SSBP1 MED7 EMC7 ITGB5
NDUFA2 TIMM22 POLR3E LSM6 SKIC8 UQCRB NAA20 FNTA SUDS3 TEDC2 GTF2H2C INTS14 MRPL28 COQ4 CTR9 SSBP3 LENG8 TACC3 WDR46 CTU1 CRLS1 VPS28 ABT1 POLR3D GTF2H1
MED16 WDR70 NR2C2AP DDX27 IFITM3 SKA3 NCAPD2 PRRC2A TUBA1C TBCD QRSL1 PPIL2 C1D ATP5MF DOLPP1 RTTN UBA5 AGAP6 ABCF1 NOC2L UBE2S JUN YPEL5 PSMD12 ZNF207
GGTLC2 TXNRD1 CYP4F11 PRDM10 EIF2B4 ABHD11 TBP NOP9 CCNK PET117 MRPL2 ARGFX TTF2 RPAP3 ISCA2 YEATS2 HSCB UBE3D ADAT3 SUGT1 DNAAF5 ELOA3BP ARHGEF7 EEFSEC NAE1
RBM4 YTHDF2 MRPL17 YAE1 SPTLC1 BRD2 SEC63 PI4KA RPS27 SGO1 RPF2 TIMMDC1 XPO5 DENR ZNF492 CNN2 HOXC10 CFL1 SPRTN KRTAP5-7 DDX46 NUP35 TUBE1 ELP2 H2BC4
NUP214 MRE11 ZC3H18 PPIH RINT1 ORC5 EIF2B1 ZCCHC9 MTERF3 GALP MST1 GTF3C4 RNF168 ZNF317 GTF3C5 MRPS26 MFN2 CEP152 NDUFB4 BRCA1 OST4 WWTR1 MRPL41 TWNK EIF2S2
POLR2F HEMK2 ZNG1C SNRNP48 ZFP69B RAD17 HLA-C SRP68 OR7A17 SNF8 ORC3 MRPL54 RRP7A DCPS EAF1 ERAL1 THOC6 WDR4 PTCD1 LINC03124 TGS1 DDX20 CCT7 SDHD SFSWAP
NUP155 NDUFS8 GOSR2 UTP25 TFAM ZW10 MRPS18B POP4 PPARGC1B ZFP36L1 HMGCR MCL1 C9orf78 CACNB3 GLMN TUBA1B RTRAF GGNBP2 TICAM2 PRKRIP1 RPSA UTP11 ZNF559 ISG20L2 PARS2
SEC61B MRPS16 HAPSTR1 ATP6V1D NPEPPS DPPA5 TM2D3 ATL2 NDUFB2 OR1E2 DRAP1 MRPL12 TSEN34 WDR83OS UQCRC2 MRPL47 PPME1 NDUFA8 TIMCC PGD RSRC2 VMA12 RRAGA EMC1 COPS2
ORC1 RPS21 CEBPZ LPA TOP1 CDK2 SMARCA5 MRPS35 RBM33 HNRNPL HSF1 WDR83 RBM42 EXOC3 ZNF574 MVK NDUFB10 MRPL45 UNC45A ZCRB1 PDCD5 CDK6 RPL30 COG4 SAFB
GJA3 ANLN PDCD6 VKORC1L1 INS UBAP1 MRPL36 PPP4R2 GTF3C1 HAUS3 THG1L RPL28 COA7 NUMA1 TRA2B MRPS2 ARFRP1 ALG1L1P SKA1 NDC1 UBQLN4 ZNHIT6 RPL17-C18orf32 SEC61G RPRD1B
DHX9 CHMP1A SARNP STRIP1 MTG2 ILK ACTR1B PPP1R14B EDC4 CCT8 HEXIM1 POU5F1B CCDC9 COX5B USP8 LSM11 DRG1 SDHAF2 SUB1 KNTC1 DPH1 NUP160 HSPE1-MOB4 ZNF511 CENPS
ZWINT CEP131 RTF1 MRPS10 RNF8 NDUFA5 NCAPH GTF3C2 VEZT CSNK1A1 TMSB10 ZNF254 COASY EPOP SPDYE2 KPNA6 PIK3R4 MYH9 HS6ST1 VPS72 NOL11 POT1 DHX36 UTP23 ASF1B
OR1D2 PTPN11 GOLGA6L1 MRPS31 PDCD7 PSMC4 TTC1 INTS12 E2F6 SMC5 LSM5 DAP3 CCNL1 MTRNR2L8 SINHCAF GADD45GIP1 729574 MGAT1 MRPS28 EXT2 TUBB8 NSL1 FAM32A PRKRA FANCC
CHTOP CHLSN DNTTIP2 PPP1CA MRPL24 H3C13 CENPH DDX1 INTS10 TRMT10C BCS1L MINDY2 COQ2 PUM1 COX15 STON1-GTF2A1L INTS15 SAMD4A GOLGA8K NDUFB9 PPP2R2A PRAMEF6 SCAF4 PIGO UBE2L3
H2BC15 SDAD1 ATP5MG PHF23 VARS2 TRMT61A SRF ANKRD11 RPUSD4 NDUFAF7 CAMLG DNMT1 MRPL35 UPF3A ARGLU1 MAD2L1 MRPL44 TAF1D BPTF DPH6 SPDYE1 THUMPD1 NUP50 ADRM1 PDPK1
DNLZ UBC KNL1 TM2D2 MIOS TCERG1 LAMTOR4 KDSR DLG1 SLC35B1 FOSL1 CAP1 UBE2C ANKRD17 TBCE MRPL23 FGF10 SDC1 SPMIP6 NUFIP1 NASP POLQ TSLIG3B RANBP2 EXOC2
MRPS7 MRPL50 NDUFB3 TRIM49C GANAB TP53RK PSME1 DPPA2 PREB NSUN4 PITRM1 CASC3 NDUFAF3 CHTF8 MAU2 GAR1 EXOC1 POLG2 CCP110 FANCF MVD KATNB1 EP300 TNNT2 MAGOH
COX6C HS2ST1 RPUSD3 PPM1D TENT4B H2BC6 OVOL2 SPDL1 SEC62 ADAT2 ATP5PB NUDCD3 LARS2 PIGH FAAP24 CADM4 COX10 MRPL46 H2BC14 EXOC4 BNIP1 NDUFAF8 MT2A LRRC37A3 AURKAIP1
RPP38 NAA35 PRDX1 HNRNPF COMMD8 DPH2 STT3A PCNT CCNB1 AGO1 ANKS6 ALG8 STT3B USF2 INTS2 PEX11B CLASRP GOLGA6A SSB COQ7 TBC1D3B TULP1 RPS19BP1 GLRX5 RPL13A
KLHL11 H2AC4 PSG8 GFM1 TRNP1 EMC4 APC TSC22D2 RAB7A SLBP CENPX FANCA AATF CLSPN NDUFS1 SCNM1 SLC29A4 TFB1M SDHC PSD4 FUBP1 ARF4 ATF4 MRPL13 STRN
AAAS BDP1 NOS1AP DDX52 VPS29 PI4KB RAD1 CLK2 KRTAP4-7 AGAP5 CEP97 SLC30A9 CNOT9 SAP130 RTEL1 LMNB1 PC SPTSSA AASDHPPT ZSCAN20 NDUFC2 COX11 MED23 JMJD6 CENPE
COX19 ZNF407 GMPS CAND1 NAPG NFRKB FOSL2 RFC4 TRIM37 NPIPB5 UQCRQ CTPS1 CFDP1 TEAD3 ATP5F1A H2AC13 VMP1 MALSU1 FANCL NELFCD GABPA CEP85 PRELID3B PTBP1 FAM133B
ARID3A H2BC12 CXXC1 ORC4 NDUFS2 KRT8 EIF3J MPP3 PGM5 FAM120A2P THAP12 ZZZ3 XRCC4 PABIR1 C6orf15 ACTR5 PA2G4 CENPC SREK1 FCGR1BP GTSE1 TKT MBD3L2 VPS37C RANBP3
ATCAY FOXL2 LOC7795 NRDC TAF2 IGF1R STARD7 LARP4 CHCHD2 MIEN1 BTAF1 BRD8 DBF4 LEMD2 BOD1L1 ZNF236 TCOF1 PIGV FBLIM1 MAX H2BC21 KHSRP KCNC4 IPO5 CFD
QRICH1 SLMAP GSTT2B TERF1 TMX2 CRIPTO CCDC174 MRPS34 CCDC144A MRPS18A BRAT1 PRUNE1 MCAT OR2T29 PLGLB2 RSPH10B2 FTSJ3 CENPF ICMT MSL1 CWF19L1 XRCC1 COG8 MRPL37 SGCE
SMARCE1 VTA1 DDN KANSL1 COIL ARL4D ATPAF2 MAPKAP1 KLF1 TIMM8B SRSF5 DERL2 COX18 PTAR1 MRPL51 RRP36 TVP23C MRPS25 B3GAT3 ERVW-1 DMKN WRAP53 TAF1B SETD2 MZT1
SP2 RTF2 NDUFC1 FOXRED1 ABHD17A NUP58 CIP2A FAAP20 MPND ZNF382 PALB2 MSRB1 TUBGCP6 RNF20 PALM2AKAP2 TRNAU1AP PHACTR4 CABP4 LIG1 MIB1 SERF2 TMEM184A SUCO RNF40 PSMD8
STAT5A GATAD2A CARD10 NDUFS7 MRPL30 YJEFN3 EXOC7 NBEAL1 SEC16A MAPK14 LARP1 ZNF687 RIC8A FAM229A MZT2A DPY19L2 EPN3 SLC39A10 ZNF468 PDZK1IP1 MTRNR2L1 DTX2 PDE4DIP FLII OR7A10
DIDO1 H3-3A CDK4 OGFR UQCRC1 MBTPS1 USP19 PXN PPP2R3C ZRANB2 DPPA3 NDUFAF1 CROCC OGFOD1 HMGA1 OR11H1 SET CEP68 CPNE7 DOCK7 PGLS PPY SNRPA ZNF442 TADA2A
KRT17 FDX2 MED15 FDX1 ADPRS MYT1L STIMATE-MUSTN1 CASZ1 TIPRL OR6C6 MICOS13 DHX16 GTF2F1 NDUFB8 UBALD1 GPATCH1 FOXD4L6 AKIRIN1 FNDC10 CGB5 MED20 TOMM70 TFAP4 SHOC2 MED31
TRUB2 WDR73 USP39 PDGFRB BACC1 BAZ1B ALG6 ALYREF PDE12 SRRD NELFE WSCD2 ST13 UROD FASTKD5 UBE2K PRAMEF17 MTG1 BCDIN3D TMEM69 NBPF11 UXS1 C1QTNF4 EZH2 TMEM127
FSAF1 CBX1 GATC BHLHA15 TEN1 GABPB1 YTHDC1 STK11 PIGS SIGLEC14 ATMIN CCDC107 MDC1 FAM89B OXA1L NDUFS3 PNO1 NSD1 MANF PIP5K1A SIVA1 DNAJA1 ZNG1E H4C12 FGFR1OP2
PPM1E ZNF676 NSMCE4A MPV17L2 IER3 DCTN1 TFB2M PPAN-P2RY11 TXNDC17 CTDNEP1 NDUFV1 WDR33

Screen: Cell-essential genes in U2OS
To identify gene hits at an FDR < 0.05, ORCS estimated FDRs for the CERES Avana dataset using customized gold-standard positive and negative sets of genes. The custom positive set included genes essential in at least 90% of cell lines in both the CERES Avana dataset (PMID:29083409) and the 10 lines included in Bertomeu et al. (PMID:29038160). The custom negative set included genes essential in zero cell lines from one of the two datasets and in <=10% of the other dataset.
Cells: U2OS (Osteosarcoma Cell Line)
Setup: Timecourse, 21 Days
Phenotype: cell proliferation
